# LJP006 A375 24H-CGP-60474-10

Organism: Homo sapiens
Source: Enrichr library LINCS L1000 Chem Pert
Set type: genes differentially expressed after treatment with a drug or compound
Resource: https://clue.io/

Up-regulated or higher (118):
ADA2 ADH1B ADIRF AIF1 AKAP8L ANGPTL2 AOX1 APOBEC3G ATF3 BLNK BSG C2CD2 CCL19 CCN1 CD37 CD99 CES1 CILP CLEC11A CLGN CLIC2 CLU COL6A1 COL6A2 COL6A3
CRP CTSK CTSS CTSZ CXCL10 CXCL12 CXCL13 CXCL9 CXCR4 DHCR24 DSG2 EGR1 EGR3 EIF5A ENO1 ENPP2 EPHX1 ESR1 FGG FGL2 FHL1 FMO2 FOLR1 FOS FOSB
GADD45B GBP1 GFUS GPI GPX3 GSN H1-2 H2BC8 HLA-DPB1 HLA-DQA1 HLA-DQB1 HMGN5 HOMER2 ICAM3 IDO1 IFITM1 IGFBP7 ITM2A ITM2C JUN KIF5C LYN MACROH2A1 MCUR1 MDFIC
MMP9 MT1F MXRA5 NMU NR4A1 NUPR1 ORM1 OXCT1 P4HTM PDE2A PDE8B PDGFRA PERP PLAGL1 PLVAP POLR2E PRKAR2B PRSS21 PSAP PTGS1 R3HDM4 RARRES2 RBP1 RBP4 RGS1
RTN1 SAT1 SEL1L3 SEPTIN6 SERPINA5 SERPINF1 SERPING1 SLPI SPINT2 SSR4 STS TFDP2 TRAPPC6A TSPAN7 TTC3 XIST XPNPEP1 ZFP36

Down-regulated or lower (108):
ACBD3, ADO, ARID4B, ATMIN, ATP1B1, AURKA, BAG3, BLCAP, BTG1, CANT1, CCNA2, CCNG2, CD58, CDC20, CDC42EP4, CDK1, CEMIP2, COIL, CSTF1, CXCL1, CXCL14, DDX28, DKK1, DNAJA1, DNAJB1,
DUSP4, DUSP6, DUSP7, EIF5A, FASTKD5, FBXO28, FCGBP, FOSL1, FZD7, GEMIN4, HMGA2, HMGCS1, HOXA5, HPGD, HSPA2, IDI1, IGFBP4, IRS2, ISG20L2, ITGA6, JADE2, JAG1, JARID2, KDM5B, KEAP1,
KLHL9, KRT6B, LDLR, LIMCH1, MAPK6, MAT2A, MED21, MRFAP1L1, MRPS30, MSH6, NET1, NETO2, NFATC3, NOP16, NRIP1, PCNA, PDE4B, PDS5A, PEG10, PIP4K2B, PLAGL2, PLAT, PPP1R3C, PPP3CA, PRSS23,
PUM2, RBM39, RIN2, RIOX1, RRAGA, S100A2, SACS, SERPINB5, SESN1, SGK1, SLC25A13, SLC38A2, SLC5A3, SMAD1, SMAD3, SPRY2, TACC2, TAF5, TIPARP, TM4SF1, TMX4, TOMM70, TRAPPC3, TUBB2A, TUBB3,
TUBB6, UAP1, UTP3, VEZF1, YTHDF1, ZBED5, ZHX2, ZNF146
